6hr fluoxetine hydrochloride
Rattus norvegicus, Enrichr library TG GATES 2020

Set type: genes differentially expressed in rat or human cells and tissues after a compound
Resource: https://toxico.nibiohn.go.jp/english/

Genes (125):
Gpnmb Pla2g4a Wfdc21 Tnfaip8l1 Fam89a Stk4 Lgals1 Npas2 Anxa3 Ecscr Fcer1g Tbl1xr1 Nacc2 Por Dram1 Vps37b H6pd Xiap Tnfaip8 Tnfrsf1b Tbc1d9 Bmal1 Nim1k Irs2 Slc7a1
Gucy1b1 Tmcc3 Ap1s2 Alas1 Lpin1 Anxa1 Atp2b2 Sigmar1 Stx2 Ms4a6a Aif1 Apbb1ip Cd53 Chek1 Lin7a Rtn4 Ednrb Mturn Chka Pxmp4 Ptprc Rnf144a Fgl2 Scd Nr1h4
Pdgfrb Dipk2a Wipf1 Fcgr1a Aurkb Slfn5 Cybb Hsp90ab1-ps23 Gatm Gabpb1 Palmd Sncg Dcaf13 Mx1 Klf2 Rps24 Pclaf Fam151b Jchain Il1a Nrip1 Kcnj8 Per3 Otub2 Sgtb
Fhl2 Cxcl12 Cyb561a3 Tsc22d1 Tcf21 Capg Slpi Cpne8 Loxl2 Cldn25 Marcks Clec4a2 Rhob Asap2 P2ry14 Foxa1 Slc13a4 Spring1 Tm6sf1 Phlda3 BCL2A1A Gbp2 Edem1 Slc39a10 Plscr2
Igtp Aqp8 Rab32 Slc25a32 Exo5 Plin2 Procr Crem Thoc5 Cgn Foxa3 Pfkfb1 Ly6e Filip1l Racgap1 Ifit2 Pkib Ccnb1 Mki67 Irf1 Coq10b Bub1 Grtp1 S100a4 Cenpf
